# Cell-essential genes in RKO

Organism: Homo sapiens
Source: BioGRID ORCS
Library: Human CRISPR Library v.1.1 (CRISPRn, knockout, Cas9)
Format: Pool, negative selection
Genes scored: 17995
Analysis: BAGEL
Hit criterion: Score.1 (Bayes Factor) > 0.0
Study: Behan FM (2019), PMID 30971826

Genes with a Scaled Bayesian Factor (BF) greater than 0 were identified as fitness genes (hits) for this cell line in this CRISPR screen. The modified BAGEL analysis computed gene-level BFs by the sgRNAs by averaging them instead of summing them. A 5% FDR threshold was used.

Hits (2009):
TBC1D3F, ALG1L1P, SEM1, RPL36A, RSL1D1, LYRM4, AHCY, SNRNP27, TSLIG1, MED11, CTCF, CSE1L, TANGO6, TUBA1B, RPL36, IGBP1, MFN2, MED31, NOP56, DDB1, KRTAP5-10, RPF2, SOD1, POP5, CARS1,
DYNLRB1, VARS1, PRPF31, POLR3B, RPLP1, TBCB, SNRPD2, SMC3, COPB1, CDC16, ZNG1A, TIMM23, NUF2, SNRPD1, DHX9, TRIAP1, RPL4, EIF4E, CENPK, SKIC8, SRSF7, DYNC1I2, PRMT1, MAK16, MAGOH,
MAD2L1, LSM5, LSM3, LCE1E, LAS1L, KIF23, KIF11, KAT8, IPO13, IARS1, HSPA9, HNRNPL, HNRNPK, HMGCS1, H2BC9, H2BC7, H2BC3, GUK1, GTPBP4, GTF2B, GPN2, RACK1, GMPPB, GGPS1, FAU,
FARSB, FAM86B1, ERH, EIF6, EIF5A, EIF4A1, EIF3F, EIF1AX, EEF2, EEF1A1, DTYMK, DTL, DNM2, DKC1, DHFR, DHDDS, DENR, DDX56, DDX54, DBR1, DARS1, CTDP1, CRNKL1, INTS11, CPSF3,
COPB2, CKAP5, CEBPZ, CDK1, CDC27, CCT8, CCT6A, CCT4, CCT3, CCNK, CAD, BUB3, BIRC5, BCL2L2-PABPN1, BANF1, AURKB, ATP6V1B2, ATP6V0E1, ATP6V0D1, ATP6V0C, ARL2, ARIH1, ADSL, ACTR10, ABCE1,
YRDC, YARS1, XRCC6, XPO1, XAB2, WRN, WEE1, WDR75, WDR33, WDR18, VPS25, VCP, UBTF, UBL5, UBE2M, UBE2I, UBA52, TXNL4B, POLR1F, TUBGCP4, TTC27, TRNT1, TRMT112, TOP3A, TOP2A,
TONSL, TIMM13, TICRR, THOC2, TCP1, ELOC, SUPT5H, SSU72, SS18L2, SRSF3, SRSF2, SRP54, SRP19, SPC25, SPC24, SNW1, SNRPG, SNRPF, SNRPE, SNRPD3, SNRPB2, SNRPA1, SNRNP25, SMU1, SLU7,
SLC25A3, SF3B5, SF3B4, SF3B3, SF3B6, SF1, SEC61G, SEC13, SCFD1, SARS1, SAMM50, SACM1L, RUVBL2, RSL24D1, RRN3, RRM1, RPSA, RPS8, RPS7, RPS4X, RPS3, RPS28, RPS27A, RPS23, RPS21,
RPS20, RPS19, RPS18, RPS16, RPS15A, RPS15, RPS14, RPS12, RPS11, RPL7A, RPL7, RPL6, RPL5, RPL38, RPL37A, RPL34, RPL32, RPL31, RPL30, RPL3, RPL27A, RPL26, RPL23A, RPL23, RPL21,
RPL18A, RPL17, RPL15, RPL13, RPL12, RPL11, RPAP1, RPA3, RPA1, RGPD6, RFC5, RCC1, RANGAP1, RAN, RAD51, QARS1, PSMG4, PSMC3, PSMB6, PSMB4, PSMA7, PSMA6, PSMA3, PSMA2, PRPF38A,
PRPF19, PRELID1, PPWD1, PPP4C, PPIL2, PPAN, POLR3A, POLR2K, POLR2G, POLR2F, POLR2B, POLR2A, POLD2, POLD1, PMF1, PLK1, PHF5A, PHB2, PHB1, PFN1, PCNA, PAK1IP1, PAFAH1B1, ORC6, OGT,
OGDH, NVL, NUTF2, NUBP1, NSF, NPIPA5, NOP58, NOP16, NIP7, NIFK, SNU13, NCBP2, NCBP1, NAT10, NARS1, CIAO3, NAPA, NAMPT, NAA50, MED6, MDN1, MCM7, MCM5, MAT2A, MARS1,
ESPL1, CIAO2B, MED14, SUPT16H, PSMB3, RBMX, PDPK1, PUF60, UXT, RPP21, CHAF1B, TIMM9, RPL35A, ACTL6A, SEC61A1, CENPM, RAD51C, TRAPPC3, HDAC3, NUP85, FPGS, POP1, CCNA2, TRAPPC1, PRPF8,
FBXO5, SRBD1, RBBP4, PCYT1A, RBBP5, CENPA, WDR77, RBX1, PLK4, FCF1, RPL19, CINP, HAUS4, MCM3AP, EIF4A3, DDX39B, RCL1, MCM2, PDCD11, UFD1, ATR, ELOB, NMD3, MYH9, GTF2E1,
RRP15, PSMB2, SPDL1, SF3B2, MRPL34, XRN2, UTP20, POLR2C, EIF3B, PFDN6, LSM2, EIF2S3, IDH3A, POLR3H, RPP30, TOMM22, SCD, THG1L, PCID2, TSG101, RPLP0, POLR2D, CDC7, GTF2A2, MYC,
HAUS6, GINS1, EPRS1, CHMP2A, EIF3A, COPS5, UTP4, CDC42, SRSF1, GMPS, ARMC7, MTHFD1, RPA2, PKMYT1, NSL1, BCAS2, ATP6V1A, TBCD, SART3, MED20, GINS2, CDC23, RPL13A, ISG20L2, WDR43,
TSR1, TSR2, LTO1, HAUS1, ANAPC10, ERCC3, KIF18A, WDR70, PRELID3B, INTS9, SKP1, DHODH, CLP1, GPN1, NUP93, WDR1, UTP6, AFG2B, SF3A3, PRIM1, LUC7L3, RPP38, TUBG1, CNOT3, CDK9,
POLR3K, TTC7A, SNAPC2, MCM6, DAD1, ELL, U2AF1, POLR2L, NEDD1, BRF2, ATP6V1H, MPHOSPH10, ANAPC1, PRC1, HEATR1, ATXN10, COX7B, NPLOC4, BRIX1, EIF3I, CREBBP, DDX49, SNAPC1, PNO1, RIOK1,
MED4, ISCU, ENY2, SUPV3L1, PPA1, SDHC, TARDBP, PPIL4, HAUS5, RPL10A, CHEK1, LCE1A, PGGT1B, PMF1-BGLAP, FAM50A, TIMM10, METTL16, DIMT1, TTC1, TRMT5, SNAPC3, LONP1, DHPS, WDR7, KANSL2,
SNRNP200, RPS5, MFAP1, GTF2E2, TBCA, RAD1, XRCC3, MTREX, ATP6V1E1, TRAPPC8, KRR1, EIF2B2, ELAC2, RFC2, AARS1, PSMB5, PCBP1, SMC4, RACGAP1, DHX15, PES1, DDX47, AQR, SCAP, METAP1,
BUD23, RMP64, RINT1, ABT1, CENPW, CHCHD4, CAPZB, IMP4, LIAS, THOC1, RPL22, ZPR1, RIOK2, TAF6, POLR1B, LSG1, CFAP298, RAE1, TUBGCP3, INTS7, PSMD6, U2SURP, CPSF1, PSMD3, DMAP1,
RBM25, GRWD1, CDC20, UTP25, TAF1B, USP39, USP5, PWP2, COPE, DDOST, COPZ1, TP53RK, PMPCA, POLR2E, EIF2B3, NOL9, TAF1C, EIF3CL, SPRTN, MTX2, PCBP2, LTV1, RPL22L1, SMG6, EIF3G,
PYROXD1, YBX1, PSMD11, ZCCHC9, RRS1, DNMT1, CPSF2, METAP2, CSTF3, HAUS3, DNAJC19, TERF1, PLRG1, ABCB7, UTP11, CDK7, NAA20, BRD4, SUPT6H, RPS24, CDC5L, BCS1L, DDX21, SDAD1, PSMA4,
TMA7, BUB1, RNF20, SEH1L, DDX20, SDHAF1, DDX27, SYMPK, COPS6, ATP5F1A, GPKOW, VDAC1, URB1, SMC1A, POTEM, EFTUD2, PTPA, URB2, CDC45, NUCLEOLIN, NUS1, THOC5, POLR2H, RPLP2, TRNAU1AP,
NAA38, SAE1, METTL14, MED28, PPP1R8, MTCH2, SLC7A6OS, SMARCB1, MRPS33, BOP1, VMA22, LSM4, XRCC2, PRPF38B, POLA2, EIF3J, PSMD2, ORC4, DHX8, NOP10, PAM16, VIRMA, RPS13, EIF2B4, POLRMT,
ATAD1, RPP14, ZWINT, H2AC14, CTPS1, NEDD8, ALG1, INCENP, RBM14, NOPCHAP1, MYBBP1A, KIN, VPS28, TPRKB, ORC1, RPS6, DDX59, CMPK1, ABCF1, NUP133, PRPF4, LSM7, TAF1A, GSPT1, NDUFS2,
NUP155, TUT1, DCTN6, RPL27, U2AF2, RPL8, EXOSC3, SPCS3, CLSPN, ATP1B3, EXOSC2, UQCRQ, SASS6, UTP15, INTS2, BMS1, DNAAF10, UBE2D3, RTCB, PREB, SSRP1, WDR3, AHCTF1, RAD17, NDUFC2-KCTD14,
MEPCE, PRMT5, LSM10, EIF2B5, XRCC5, MRPS21, RBBP6, USP17L5, CCNH, SRSF11, DHX37, NPAT, HJURP, HTATSF1, CWC22, SBDS, GOSR2, ARCN1, TNPO3, SNF8, GNL3, CHORDC1, TTC4, RNPC3, GEMIN4,
DDX18, POLR1E, INTS4, COX6C, NXT1, HARS1, RPL18, GEMIN5, CDC37, KARS1, UPF1, EXOSC9, MRPL47, RBBP8, PDCD7, CDT1, SDHD, BYSL, CIAO1, NUDT21, TARS1, ALG11, GEMIN6, TAMM41, DUT,
MRTO4, GARS1, RFC4, NSA2, WDR12, RHEB, IPO7, SUPT4H1, NDUFB9, NHP2, RPF1, AKIRIN2, PPP1R10, ATP5PB, NOP9, AFG3L2, INTS5, DLST, EXOSC6, NGDN, GNB1L, TFIP11, PRAMEF6, COXFA4, TAF12,
PSMC6, NDUFB7, SDE2, RPS9, PELO, NDE1, RIMBP3B, MED12, H3C13, NRBP1, ATP5F1D, MVK, NCAPG, KPNB1, HAUS7, TAF13, DCTN3, DHX36, UPF2, MRPL10, PCF11, H2BC4, EIF5B, BTAF1, SARS2,
PGM3, RNGTT, PPIA, PSMA1, RFK, QRSL1, RRP9, RPL14, DLD, ALG14, RPL7L1, POLR1G, SOD2, EEF1G, POLR1H, OSGEP, TELO2, TAF1, PSMB7, SF3B1, UBB, LSM11, SAP30BP, YKT6, CYCS,
COPA, PNPT1, COX17, COASY, THOC3, BRF1, NLE1, LETM1, FNTB, PTBP1, NOL10, GBF1, SLC38A2, PSMD4, DNAJC11, PHAX, SNAPC4, GABPA, PFDN2, USP37, PPP2CA, ZBTB35, MRPS10, MRPS25, COX5A,
WTAP, ICE2, RRP1, PIK3R4, GFPT1, EIF5, RMP24, NDUFA11, FIP1L1, UBE2C, AP2S1, VMP1, SFPQ, PIK3CA, CUL3, PAF1, ECD, EIF1AD, MATR3, EXOC3, POLR3E, GNL3L, ATP6AP2, MRPL49, COA5,
AFG2A, PSMC1, TUBGCP2, STX18, POLR2M, EAPP, NOL6, H2AC17, ALDOC, CDC123, PGD, SRPRA, LARS1, EXOSC7, ALG2, CDC73, TTK, AASDHPPT, TIMM44, NDOR1, CRCP, URI1, GOLGA6A, EIF3M, MCPH1,
CCT7, PRPF40A, HNRNPU, SMC6, PGAM4, POLR3C, PSMD7, GLRX5, ZNHIT2, MBTPS1, EIF3D, PSMA5, SMG5, UMPS, RARS1, POLR1C, SPOUT1, FH, TXNL4A, SF3A2, RNMT, RABGGTB, PSMD14, FARSA, DDX10,
CENPN, CCT2, TOMM70, TTI1, EIF4G2, FNTA, DDX41, PPIE, RPS2, RBMXL1, CTR9, TOPBP1, UBE2L3, TOMM20, ZFP36L1, SNRNP35, SPCS2, CDC6, ANKLE2, PIK3C3, PSMG3, NRDE2, COPS2, RBM19, HINFP,
TRAPPC2, LAGE3, CFAP20, MRPL17, RPL35, RAMAC, GEMIN2, AAMP, POLR2I, PFDN5, NDUFS5, RRP7A, HNRNPC, WDR82, UTP18, SNRPB, UQCRC1, ACTB, ISCA1, HUWE1, ICE1, COX6B1, ANAPC2, DYNC1H1, GEMIN7,
ANAPC5, UQCRFS1, AP2M1, YJU2, PSMB1, NDUFS1, PSMD13, TFRC, CLASRP, HNRNPH1, 729574, SLC3A2, SSB, MED27, RRM2, PPP1R11, YEATS4, EIF2S1, HAUS2, PABPN1, GTF3C2, PPP1R12A, PPP2R1A, WARS1, FDX2,
SMARCA5, CDIPT, TAF7, TUBGCP6, PPCS, TXN, VPS37A, SART1, BCCIP, DR1, CHERP, POLA1, AIFM1, MRE11, PDSS1, NMNAT1, DSTN, PDRG1, GTF3C1, ETF1, PRAMEF5, MMS22L, MCRS1, SETD1A, MTOR,
POLR1A, PWP1, IFITM3, MED22, GPS1, TEX10, PFAS, NOL7, CCDC59, PDCD5, ALYREF, THAP1, SYF2, NUP160, SENP6, TCOF1, TUBGCP5, DPY30, SNRPC, SLC4A7, THOC7, FKBPL, PELP1, PABPC1, ILF3,
TRAPPC11, USP7, TIMELESS, NDUFC2, SNAPC5, PPAN-P2RY11, RBM17, RUVBL1, UTP23, ATP6V1C1, FDXR, SRCAP, GTF3A, NDC80, KNL1, GTF2F1, TRMT10C, POMP, CIAPIN1, WDR36, ERCC2, MRPS22, GTF3C5, ATP1A1, SLC39A7,
EIF3C, THAP5, NFU1, GET3, PRKRA, NOC2L, SF3A1, NDUFA9, ATP5F1B, DPH3, WDR25, ELP2, SDHB, EWSR1, ATP5F1C, DNAJA3, UQCRC2, SRFBP1, PSMC4, EIF2S2, SKA1, NOP53, MED21, NOB1, DHX16,
GINS4, ATP6V1G1, OIP5, NUP205, USPL1, ANXA8L1, UBE2S, SDHAF2, MED30, YAE1, GFER, MRPL53, WDR83, IARS2, GPATCH1, NUBP2, VBP1, ACTR2, ZNF207, MTIF2, PMVK, MTG2, SUGP1, MTBP, SCO1,
NOL12, MRPL41, HMGB1, DSN1, RHOQ, ATP2A2, POP4, TAF1D, MASTL, ORC5, ACTR6, MICOS10, POLR3F, H2BC11, IPO9, TOMM40, DCTN2, KCMF1, SNRNP70, TAF10, CENPL, MMS19, SRPRB, TMEM258, HCFC1,
HUS1, TIMMDC1, SMARCE1, PSMD1, SMC2, MRPS35, GGTLC2, MRPL28, MCMBP, HMGCR, PSMG2, NPM1, LDHA, TAF8, TPR, CSNK1A1, RPE, GRPEL1, TIMM29, PPP1CB, CNOT4, DARS2, ZNF830, HEATR3, MBTPS2,
IMP3, IL9R, PPIAL4G, LYRM7, UTP14A, POLE, CCDC86, SRP9, FARS2, EIF4G1, CENPI, DOHH, RFC3, MIS18BP1, PARS2, FAM32A, TPI1, ATP5MG, NAE1, NOL8, NDUFB4, ASCC3, CDK12, KDSR, COPS8,
DDX24, VCY, KRT81, RPL28, MVD, MAX, GTF2H1, NUP43, HSD17B10, CCT5, MED18, PTPN23, TOP1, ITPK1, MRPL23, CMTR1, COX4I1, COX16, COX10, RAC1, MCM4, VMA21, ELP6, MRPL36, NDUFB5,
TRIM33, RAD21, RPAP3, COPS4, NDUFV1, TRIM61, POT1, RPTOR, SGO1, AMD1, KRTAP9-4, EXOSC4, TRMT6, ZCRB1, ATP5PD, DDX52, NDUFB2, ELP3, CHD1, ATIC, TBCE, LSM6, RTF2, ORC3, SHQ1,
HSPE1, UQCR10, HCCS, PRPF18, RBMX2, NUDC, ZNF141, PNN, XAGE3, UBA2, NDUFA3, EIF3H, SRRT, PLA2G10, MT1H, C1D, INTS1, GTF3C3, NSMCE4A, TRIM28, INTS8, PLGLB2, ALDOA, ARGLU1, MRPL35,
SSBP1, IPO11, COX20, MIS12, UBR4, EXOSC8, NDUFS7, POP7, CACTIN, TUBB4B, RPN1, MARS2, VPS52, BUD31, ITGAV, EXOSC5, CLNS1A, CHMP6, ADSS2, NDUFS8, NSMCE3, BAP1, SUZ12, TUBA1C, MRPS24,
TRRAP, GTF2A1, MRPL11, CNOT1, SLC7A5, HAUS8, YTHDC1, ERVW-1, POLE2, KRTAP5-11, DHFR2, ATP6V1D, NDUFV2, UROD, ATP6AP1, CENPC, NRF1, RAD9A, TPX2, SSX4, HEXIM1, CDC26, TRMT61A, NDUFC1, DUXA,
NDUFA8, SSX2, BOLA3, MYBL2, SMC5, RPS29, NDUFA13, LGALS9C, RARS2, NAA25, TRAPPC5, NUP98, DPH5, TIMM17A, TRIM37, SLC31A1, POLQ, EIF5AL1, ZNF148, TRPM7, MT1E, FERMT1, COX11, BRCA2, ALG13,
GTF2F2, SLC9B1, RAP1B, NDUFA5, EIF3E, DHX38, PAXBP1, MRPL38, CCAR1, RAD51D, TINF2, NELFCD, RPS25, DBF4, BRD8, WDR55, NUFIP1, DDX3X, CYB5R4, SMG1, COG1, MED17, GTF2H4, ELP4, YME1L1,
CRCT1, CXXC1, LIMS4, CDS2, SMNDC1, STN1, SUMO2, PRPF3, BARD1, GOLT1B, PPP2R2A, EEF1B2, MRPL4, ZRSR2, KRTAP5-8, BNIP1, TPK1, HSCB, HMGA1, CSNK2B, NCAPH, TRIM49D1, CCNC, NHLRC2, MLX,
UGP2, RAD50, GATB, PNISR, WDHD1, NCAPG2, UBA3, EIF2B1, TIPIN, GOT2, RPL37, HSPA8, WDR74, UBAP1, KANSL3, EFL1, ESS2, ATL2, LCMT1, GEMIN8, ANAPC4, PFDN1, PYURF, LCE1F, NAA10,
TIMM22, TEFM, CHMP5, RBSN, GTF2H2C, NFYB, MRPS34, LEO1, CDCA5, ELP1, PPP1R7, GINS3, DHX33, TTI2, H2BC13, BTBD7, FAM25A, ATRN, FDX1, F8A3, ACO2, DEXI, PISD, SLIRP, MRPL43,
MED10, KRTAP21-1, PPP2R3C, INTS12, TFB2M, MRPL55, BRAP, INO80, EAF1, H3-4, OPA1, FBXW11, NDUFA6, PGK1, RBM42, TPTE2, MRPL32, PRPF6, OLA1, FOSL1, MRPS14, SLC25A26, TUFM, MRPL16, ISCA2,
ATP6V0B, MRPL37, PRR13, EIF1, PTPN11, DCTN5, SRP68, SCO2, PSMD12, GPN3, DDX6, AATF, LRPPRC, RMI1, MRPS30, H2BC6, USP10, PTPMT1, ZCCHC7, PPP1R2, HDAC1, NMT1, RPUSD4, RPL10, RPS10,
NME6, MCM3, PRCC, MRPL9, SAT2, ZFR, NOP14, CHAF1A, TWNK, CTC1, MRPL18, EMC3, ACTR8, ZC3H8, TRIP13, CSK, BUD13, DNAJC8, YWHAE, GCSH, CRLS1, LIMS3, HIGD2A, EBNA1BP2, UBA1,
KRTAP5-6, ATRIP, NDC1, DNAJC17, DNTTIP2, FZR1, WDR5, FSAF1, RBM8A, NELFB, MED24, H2BC21, ZNF335, MRPS18C, BANP, TENT4B, TFAM, POM121C, NOM1, TIPRL, FBXL5, TMEM242, ARID2, PKM, NOSIP,
ACTG1, GRAP, DPAGT1, NDRG3, NARS2, TUBB, MRPL50, GPHRB, YWHAZ, TOE1, TNPO1, PRDM10, INTS3, XCL1, PRPF39, STIL, COX15, TCAF1, ZNHIT3, UPK3BL1, RNF8, XRN1, VPS36, AARS2, INO80B,
CFL1, TMA16, GML, CIRSR, STRAP, H2AB3, MLST8, ZNF587, SPIN2A, FASTKD5, NAPG, MECR, IBA57, PPP6R3, DDX5, MTRF1, TBL3, DHX35, HIGD1A, MRPL3, DDX28, MRPS5, VCF2, MTFMT, PTMS,
VARS2, GAGE12H, EFR3A, CENPE, PPP6C, CENPT, SFSWAP, UQCRB, CYC1, GLUL, NOLC1, NASP, MT1B, ZNF730, USP9X, NDUFB1, HEMK2, XPOT, KRABD4, ATP6V1F, COG3, MNAT1, IK, RPL36AL, UQCRH,
DDX23, IMMT, POLG2, BUB1B, TIMM50, SURF6, TCERG1, RABGGTA, MRPS7, RPIA, RNF113A, TEN1, ASH2L, HIRA, NUP54, OTOP1, MRPL21, TADA2B, NDUFAF3, NUMA1, WBP1, SNRNP40, H2AC16, BRAF, SRSF10,
GFM1, CEND1, ELP5, WBP11, NDUFAF1, MRPL54, UVRAG, MTPAP, MPHOSPH6, DPCD, DSCR4, LIPT1, KRTAP9-2, NUP153, EMC7, HNRNPA1, CHMP4B, MRPL39, ATP5MGL, PEX13, DAP3, RPP40, NDUFAF7, TGS1, PNKP,
INTS6, SLC25A5, ANKRD49, PFDN4, AP1S2, CDK11A, NFYC, DPH1, TCEA1, CDC40, RBM22, EXOSC10, SPAG5, TCEAL7, STK11, MCTS1, RBM26, NBPF4, AHCYL1, TDP2, WAPL, LIN52, TRA2B, EGR2, WDR24,
VPS72, DEFB129, SDHA, PPP3R1, SEC61B, YARS2, SAP18, TTC19, MED29, NDUFAB1, COQ4, POLD3, MRPL20, NOC3L, ZNF285, CLEC18B, VMA12, AIRIM, VHL, RPL29, METTL15, CTNNBL1, MRPL45, TTF2, NKAP,
ADAT2, MRPS12, FAF2, DMAC2, MTERF4, CDK2, SLC35B1, SBNO1, PPP1CA, DGCR8, RBM39, WARS2, NRDC, CPSF6, SREK1IP1, DDX55, ZNF706, COG8, SOFU1, RMND1, ZNF181, ULBP2, CD86, TAF2, CACYBP,
TVP23C-CDRT4, TSEN54, FAM86C1P, DIDO1, CIAO2A, FASN, MRPS27, OTUD4, LARS2, CRKL, DROSHA, LARP7, TAF5, COA6, ARID1B, RAET1G, RNASEK, ACLY, NELFA, COX5B, SRSF6, AK6, ZNG1C, MRPL27, SUDS3,
ZBTB17, AK2, RTF1, TCP11X2, KRTAP9-6, SMS, NUP107, TUBE1, ZNF273, BACC1, MRPL44, BRD7, NCAPD2, SRRM1, SKA2, DHX30, SIGLEC11, DNM1L, GGTLC1, MAU2, SPRR1B, UBE2NL, LSM12, AZI2, TBCC,
CAMLG, EARS2, VEZT, SEC63, IL18, NDUFB8, CCDC102A, GTF3C4, GTF2H2, RPAP2, EIF4B, MRPL2, NSMCE2, RNF103-CHMP3, HBS1L, MED7, ZC3H13, DPPA3, RICTOR, EMC1, SNRNP48, LUC7L2, NAA15, KNTC1, KANSL1,
CEP97, GOLGA6B, PRP4K, UBE2V1, DNLZ, YPEL5, OSBP, CLTC, ZWILCH, POLR1D, THAP12, CDC25A, TACC3, PTTG1, CCSER1, AKR1B15, RPL24, CS, ZNF85, ZNF486, SPRR2G, SPDYE1, H2BC15, AGAP6, LYZL2,
MRPL24, RFT1, COX6A1, FEN1, POLR3D, RTRAF, MRPS17, COA7, CLPB, PSMC2, RPN2, NFS1, DDX46, CDCA3, CARM1, PSMG1, CEP44, IER3IP1, KRT86, MRPL19, KRTAP12-4, MTRF1L, HIKESHI, POU5F1, H2BC5,
ZRANB2, ZFAND5, ARID4B, MZT1, MRPL58, PLEKHG4, MRPL48, COQ2, POLG, C19orf53, EIF4H, NDUFAF4, ZNF484, KRTAP4-11, SETD1B, ASPM, TLK2, GNL2, MCM10, GAK, H2BC8, SPIC, MOCS3, VPS13D, RGPD2,
URM1, VPS35, FKBP1A, RRAGC, ERAL1, LENG8, TFB1M, BAK1, FMC1-LUC7L2, LAMTOR3, IFNL2, FNBP4, CWF19L2, WAC, GJA1, ZNF284, PTCD3, BDP1, VPS53, PRAC1, ANGEL2, RRP12, CTDSPL2, CYB5B, TRMT11,
ZNF492, FAR2, ALG10B, LGALS9, PTK2, NXF2, ACTR3C, MZF1, KCTD9, EMC4, MIS18A, COIL, SERBP1, MRGBP, NDUFA10, CCDC12, TRUB2, TUBD1, COPG1, SCGB1C1, H2AC6, NCAPH2, COG7, CCDC174, CKS2,
CTU1, HEPN1, NSUN4, UBE2D2, RNF145, ZNF519, ZNF559, CCNE2, NUP88, ARMCX6, PRB1, ESF1, GNPNAT1, FAIM, H3C11, DDX1, FXN, SUMO1, NANOGNB, NSMCE1, H2AZ1, UGDH, LLPH, LINC02910, SVBP,
NRBF2, PEA15, GTF2H3, DDTL, MED23, NUP37, LCE5A, SFTA2, YJU2B, MCAT, PM20D1, TECR, CDAN1, CMC1, HNRNPF, METTL3, SRF, CNOT9, CEP295, PDAP1, NUP214, MRPL14, FAM204A, WDR48, POTEJ,
NDUFB3, DONSON, HSD17B12, DPH6, SNX6, RNASEH2A, RNPS1, TKT, CAND1, FGG, ERCC6-PGBD3, NUBPL, H3-3B, AK4, CFHR3, FTSJ3, CNOT7, IST1, ATP5PF, MRPS15, MDM4, NBAS, ARHGAP11A, PGS1, SNIP1,
CAB39, IGLON5, MRPS2, PSMD8, ANAPC15, GLRX, RBM28, ANAPC11, NPEPPS

Cells: RKO (Colonic Cancer Cell Line)
Setup: Timecourse, 14 Days
Phenotype: cell proliferation
